# MRPL36

Organism: Homo sapiens
Source: CM4AI KOLF21J CRISPRi Gene Perturbation Atlas, Harmonizome

Up-regulated genes (329):
ARRB2, HMGXB3, UCK1, TRAK2, FCER1G, FBXO33, RPL12, MPPED1, MIOX, MAPK11, RPL28, ASB15, COLEC10, GCSAML, TPSD1, CTRL, SPTBN4, PROX2, ZNF728, CEACAM4, PLCD4, COPB1, IRF5, TAFA1, FMR1NB,
TAS2R50, EEF1A1, HSP90AB1, SLC25A12, PABPC1, MRPL34, ACOT1, SURF6, RPLP1, MT3, PARP10, BEND2, RPS4X, ITGA10, ZNF324B, FADS6, LILRB4, GPR37L1, CYP4A22, SULT6B1, CHRNB2, CLPTM1, EIF1, PCDHB15, MAGEB3,
IRX5, LAIR1, PDF, TMEM156, RDH8, COG2, DOK2, HIC2, TEX46, EIF4B, MS4A3, RPL10, FTL, RPL13, TEF, SCN2B, ALK, RAB7A, RPS18, UMODL1, SKIC8, COCH, TBC1D10C, RPS14, BSND,
HEXD, NR0B2, TAS1R2, DNAJC12, SDR9C7, TOMT, ADGRV1, LILRB3, WDR13, RGR, ACY3, BCO1, PFDN2, WDR75, TUBB, EDDM3B, HSPB2, MISP, PPIP5K2, MOS, BRI3, RPSA, CCDC166, DOC2A, CD24,
GPD1, SCYL3, CEBPG, CDH17, FABP1, NEMP1, TCEA1, TRIM74, COL6A5, JCHAIN, OR8B8, EEF1G, RGS4, FNIP1, CHRD, REELD1, PRB2, SMIM36, ULBP3, RPA4, MMP12, SEMA6D, KLLN, OR1R1, DNER,
GAL, CLRN2, PBOV1, PAG1, PEAR1, BBS5, ASB17, TEX12, IL27, GBX2, CELF3, ARSF, SETD1B, SCARF1, CNTFR, SLC11A1, ROS1, GOLGA4, RPL30, FAM240B, TBATA, PRSS37, MUC20, EDN2, SH3RF2,
CIMIP3, GZMA, CD27, PCDHAC2, IRAG2, PLAAT3, CEMIP, EIF4E, SPATA19, SHISAL2A, DDB1, CLEC20A, VWC2, TFAP2A, MYBPC3, ELOVL4, CYP3A4, CABLES1, ENTREP1, BMAL1, NYX, TACSTD2, SOCS4, RPS15, BANF1,
OR10A2, ELOA2, TMEM64, ISL2, C3AR1, RPLP0, CCDC177, CATSPERH, SMIM5, PARP1, RPS27A, APOBEC4, UGP2, ANKRD20A1, ZNF513, PLIN1, CHI3L2, SMCP, CELA2A, ANKRD53, SGCA, ATOH1, SPAG8, ALOX5AP, CPHXL,
NKX2-5, LOC102724877, ZAP70, PPP1R14D, RCAN3, SDE2, QNG1, NMUR1, AMDHD1, TIMM17B, SUSD6, NR0B1, EDEM3, VCAN, GIT1, DDA1, HTR4, CST11, RPS15A, BSX, NPAP1, RPL26, CEP170B, HS3ST6, SLC4A1,
LTB4R2, RAX2, CATSPER3, CX3CR1, ASAH1, H2BC6, OR2AG1, SRD5A2, MUC5B, GDF10, OR14A16, DDR2, LGSN, GPR26, LY6L, ZNF655, RBBP8NL, SPATA31G1, MS4A4A, AEBP2, RBBP8, TMEM100, AOC1, GCSH, ZNF623,
MSANTD1, WDR26, ATXN7L1, DDT, LY6G6D, RPP38, BFSP2, RPS12, TBX20, PRRC1, LCNL1, PAAF1, CTH, LMAN1, C10orf53, ENG, RPS3, CHRNG, NR5A1, PAX7, RPS2, PDE1C, NPC1L1, RPS8, GOLGA6D,
GFRAL, RPS17, FEZF1, TONSL, RGS8, RSPH6A, SOX1, SLC52A3, ABHD17B, MSMB, TBC1D28, PSMD6, UGT2B17, PGA5, NHERF4, CDH19, RPL18A, KBTBD7, MRPL42, GLO1, CHRFAM7A, RPL11, SCNN1G, TBC1D2B, COBL,
PHLDA2, DUSP9, ARHGAP36, MFAP5, RPS28, NDUFS3, GRHL1, PFN1, CFAP97D2, THSD7B, SMIM23, RPL32, MGAT4D, PLA2G4D, MPEG1, VSNL1, FOXS1, PLPP1, GPR135, PPP2R5A, CCDC81, BANF2, CFAP161, RPS16, HSFX4,
RASAL3, CRH, GPR52, THEM5
